Gene set: CDC37
Species: Homo sapiens
Database: Harmonizome dataset CM4AI KOLF21J CRISPRi Gene Perturbation Atlas
Description: cell division cycle 37. The protein encoded by this gene is highly similar to Cdc 37, a cell division cycle control protein of Sacchromyces cerevisiae. This protein is a molecular chaperone with specific function in cell signal transduction. It has been shown to form complex with Hsp90 and a variety of protein kinases including CDK4, CDK6, SRC, RAF-1, MOK, as well as eIF2 alpha kinases. It is thought to play a critical role in directing Hsp90 to its target kinases. [provided by RefSeq, Jul 2008] (NCBI Entrez Gene Database, 11140)
Set type: gene perturbation
Association: gene-gene perturbation associations by differential expression of gene A following perturbation of gene B
Measurement: gene expression by RNA-seq

Increased expression (339):
PTX3, CSMD3, ITK, TNC, XCL1, GABRA2, ZFP57, RASGRP3, MUC16, TLR2, LEF1, PIWIL2, SPDYE17, DRD3, PTCRA, SPDYE6, CDHR4, CCL25, PLSCR2, EQTN, SPATA32, ARAP2, TTLL11, CDC20B, CRTC2,
EFCAB6, SYDE1, SIX1, MC5R, POU3F4, C17orf78, PTPN22, HES2, ZNF446, CFAP54, TFF3, LCA5L, ZNF527, VWF, FAM161B, MAT1A, RBP5, MAP6, BCO1, CCDC38, SMTNL2, IDO1, PGAM2, PNMA6A, AADACL4,
TMEM82, EXO5, TOMM20L, ANKRD22, SHE, S100A2, GLUD2, SPAG6, EGFL6, NXPH3, HYPK, BTC, SP6, TRIM73, OR2A42, WNT3A, ELMO3, FLI1, PSCA, GMFG, SSTR5, NLRP10, GYPE, NOTUM, ZNF230,
GADL1, ADGB, CRIP1, HNRNPA1L2, ACVRL1, HGF, OSGIN1, SMC1B, CYP4A11, DLX4, SGPP2, PDZD7, CCDC62, OR2AG1, TMEM171, GCKR, PNMA8C, FAM228A, UBE2QL1, PRDM6, PXDC1, GPR84, PLEK2, VCX3B, SPMIP9,
RGS22, ZAN, PDE1B, ADGRG1, HAPLN2, ASB9, LPIN3, TAF9B, CTXND1, TMEM238L, UBE2L5, ITPRID1, ATP5MGL, RNF227, MINAR2, DNAAF8, HJV, NECTIN4, LAT, CLDN14, HEYL, C1orf167, LDHAL6A, GJA3, XPNPEP2,
ABCC3, CFAP70, SOX9, MYBPHL, PDE6A, SPOCK2, CHRND, SCGN, SCG2, ROBO3, RXFP4, NDRG1, PIGA, PIGZ, CD48, AKR1D1, TEX101, IRF8, PCDHB12, PTPRC, RAB41, LIPK, OR2A5, HHEX, ZNF99,
C7orf78, AKAP3, LIPH, TRPM1, EPX, TREH, CPA2, C3orf49, CD177, SULT2B1, TDRD10, SMIM22, LRRC32, APOF, FITM1, GHR, ADM2, CHAD, ZNF736, TEX19, VWA7, CCDC177, CAGE1, GABRR2, PEBP4,
CD248, ADAM7, PCDHGB7, TFAP2E, LCN2, RTBDN, ANKRD61, PKHD1L1, NLRC3, CERKL, AQP5, EFCAB9, ADGRA2, LYG2, NIM1K, FAM163A, DACT3, FNDC8, CTF1, ALPK1, ADAM8, FRRS1L, ZNF132, TSNAXIP1, ERICH6B,
BPIFB1, THTPA, TECTA, KRTAP13-4, ORM2, CLEC1A, PSD2, IRX3, IRX1, ICAM5, ERICH5, PSTPIP1, SLC38A8, HIGD1C, MYADML2, GOLGA8R, TTC29, GBX2, MS4A6A, KRT34, BHMT, PODN, OR14A2, SERPINB3, WIF1,
AOC1, OTOP2, AMDHD1, PADI6, LENEP, BEAN1, GPNMB, REEP4, EPHA8, SHISA3, CD8B, HTR1B, PLAC8, NKPD1, CDCP2, MEIOB, CD8A, NEK4, AHSP, PPP2R5C, CDK15, METTL25B, TP53I11, TBX19, GRK5,
A2M, PRADC1, UNC45A, DDX39B, MACC1, SNX13, EPG5, RBL2, MRPL41, ETFDH, UGP2, AGER, CLCN6, FHOD3, LRCH3, MREG, MEX3C, IGSF10, PCDH19, C5, PLXNA2, ADAM29, TRIB3, C17orf114, PBX1,
POLQ, SH3PXD2A, RNF169, NDUFA9, TNNT2, UTP3, DHRSX, FAIM, SMCO4, NFKB2, TMEM120A, UBC, PTK2, CCAR1, CYB5R4, RBM4, LRRC37A3, KDELR1, NDC1, CXCL12, NSUN5, SALL4, PCDH7, NFKB1, RSF1,
SOCS6, HECA, MYH10, ARHGAP21, PTPN9, RIMOC1, SLC35E2B, RPS5, MCRS1, EHBP1, IL34, WTIP, CA13, GCLC, RASA3, SIN3A, ZNG1F, VENTX, UBA6, FHIP2B, PDZRN3, ADAMTS17, STX3, PNP, TUSC2,
NEO1, ERBB2, GTF2H3, RBM26, EIPR1, TUBA1B, MMP15, MT1G, SNAPC1, UBE2R2, MAGI2, ZDHHC5, RTTN, LARP4

Decreased expression (204):
ANKRD24, CDC42BPG, RPUSD1, TMEM144, RPL13, DNAJB12, MAPK15, ZP3, C11orf86, PYDC1, MRAP2, HTR3A, INPP4B, BCL6B, WDR5B, OXSM, BST1, IL20RB, SV2B, PTGDS, CLCN2, DPYSL4, KIF2A, CORO1A, TCF24,
GJD3, IL17D, ARHGAP9, KCNIP2, ECEL1, PIAS4, SLC60A1, SMG9, SLC22A1, CNTD1, SLC31A2, GCNT7, CRACDL, CCDC175, HNRNPA3, HTRA3, LHX8, LTC4S, MEF2B, NR1D1, INSL6, SLC35D3, C4orf36, LGALS14, C16orf96,
IFI30, SDS, MTMR6, NUDT5, ZCCHC2, CDC37L1, CFAP20DC, ACAT2, TBC1D5, PSMA5, SLC27A3, WDR4, MRPL2, NOMO1, RAB38, ABCA3, TEX22, BOK, KCNIP1, FSCN1, SERPINB9, PTPRG, RNF220, PSMD11, JAG2,
ANKRD34B, HNRNPA2B1, ASAP3, NAP1L2, MALRD1, JRK, BLOC1S4, GTSE1, RAPGEF5, UBL7, SLC3A1, CLCN4, ZNF600, RTL4, RELA, RNF212B, MORC4, TAS2R4, PKHD1, MMP11, ITGA5, MRPL13, PLOD1, CUTC, SRP68,
H2BC5, B4GALT5, VKORC1, FNBP1, ZBTB33, ABCB9, PLEKHG4B, SMYD2, YWHAZ, MRPL16, SCN4A, STAM, HLA-A, XRN2, CFAP69, EPHA2, USH1C, GNG11, NFAT5, PRPF40A, ELK1, PMEL, COL27A1, RPL39L, EIF4B,
KDM1A, ESYT1, ARHGAP10, TRIP11, IDS, FTL, DNA2, ZCCHC17, ANKRD26, VASP, NOP53, RTKN, SLC25A1, PAIP2B, RRAGD, HNRNPA0, DPH6, EIF5B, PDZD4, SHCBP1, PPCDC, GPN1, JAK3, UTF1, GEMIN8,
COX6B1, RETREG3, MMACHC, TENT4A, STMN1, SCAF11, ERBIN, CD63, H2AZ1, ARMCX5, ITPRIPL2, CDH23, LPCAT4, GTF2A1, DLGAP2, WNK1, ZNF687, SLC38A2, ANTXR2, GREB1, ATF6, SAV1, PCDHGA6, FABP5, IFFO1,
NPHP1, MDH1B, NLRP2, SLC7A7, ZNF157, ATP4A, TOP1, TCEAL2, SUCLG2, MRPS30, EPC1, PPP1R9B, PHC3, EEF1D, RGS2, H2AC8, SEPHS1, CIBAR1, TNFRSF1A, PGM2L1, ZNF71, EMX1, PROS1, CDYL2, ZNF512,
ZNF614, FBXL18, HNRNPA1L3, CSTB
